Organism: Homo sapiens
Source: Harmonizome dataset LINCS L1000 CMAP Chemical Perturbation Consensus Signatures
Set type: small molecule perturbation
Association: gene-small molecule associations by differential expression of gene following small molecule perturbation
Measurement: gene expression by L1000 assay

Increased expression (225):
SMC1A, GOLPH3, TARS1, VDAC2, TERF1, CCDC47, EPB41L2, ELOVL2, LPP, FAM120A, HELZ, ASAP1, MC4R, HNRNPAB, MAP4K5, SEMA6A, ZNF354A, LIMS1, IVD, RUNX1T1, ITPR2, HNRNPR, CHSY1, RUFY3, ACSL6,
ATXN7, RUFY2, HELLS, GARRE1, MYH9, DENND5B, USP9X, MACF1, CNOT6, BTBD18, POLR3E, RAPGEF4, PTGER3, KCNK1, CPSF6, SAP30L-AS1, MED14, KIAA0040, MED13, DAAM1, ALDH5A1, SPOCK1, PRKD1, SMG7, TRIM9,
ANXA5, TACC2, DOCK4, MCM3AP, SGCG, MSH6, MMP11, PLAAT3, SOX18, PITPNA, ALDH7A1, SEPTIN10, KLHL4, WNK1, PANK3, SH2D3A, KCNJ10, JADE3, MCM3, SEC31A, CACNA1C, ZC3H7A, FOXN3, MAB21L4, ATXN1,
SERPINA5, MYRIP, RUNDC3B, IGFBP5, GDPD3, SEMA3G, BPTF, HNRNPA2B1, MAGEC1, VDAC1, ADGRG1, MICAL3, SERINC5, FOLH1B, SERPINA6, DST, OAS3, PLAT, SLC25A5, SDHAP1, MCF2, LGALS13, SHMT1, MID1, KIF14,
NFIB, TPD52, YTHDC2, ATR, KIF23, HSPA9, INTS13, ANK3, NCOR2, PTCH1, KATNIP, ASPHD1, BAZ2A, CACNA1D, KPNA2, CDC42BPB, APBB3, ALLC, PKD1P1, SGPL1, MECP2, RAD54L2, SETD5, G3BP1, TCF7,
RPS6KA1, MAGI1, SLC6A2, INHBB, UBR5, RHBDF1, GPR19, CARD10, CACNG4, AFM, TIGAR, TP53BP1, GALNT2, CRYBG1, DAP, NR2F2, SHCBP1, PPARD, MTCL2, EZR, SDHA, CDH2, MTUS1, NOX4, DEPDC1B,
CAMK4, BICD1, DDX42, KIF16B, MICA, SH3BP5, ELP1, LONP2, IRS1, MIEF1, RTN4, HACD2, IMMT, DZIP1, PLCL1, SMARCC2, LGR4, CSNK2B, TRIM62, ENGASE, MYH15, SLC4A8, ASTN2, DCAF7, CAMK2N1,
ZNF682, DMTF1, RNASEH1, GHR, BFAR, ZNF711, ICE1, PLIN4, RAB3B, LARP1, ITGB5, ATRX, NEDD4L, POLM, CTPS1, MBTD1, MYO7B, FCF1, SYNJ2BP, TAF2, DDX3X, GSPT1, LPA, SOWAHC, DIAPH1,
KCND2, TRIM26, YWHAZ, PAH, FLVCR2, DKC1, ST8SIA1, WWC1, NOAZFP, CCN2, FAM168A, GRM7, BRCA2, VGF, ZNF83, CDH5, OR2J3, POU2F1, MAP3K4, DTNA, TUBB6, ZNF440, RAD21, R3HDM4, PABPC3

Decreased expression (210):
CXCL2, S100A8, C11orf21, CSTA, MAP2K5, BST1, S100A9, ZNF552, LIPF, DIO3, FGF17, LPAR2, SLC11A2, GAST, MSRB2, ADRB3, SMARCD3, AK1, ARL2, CXCL8, AIP, LCN2, ZNF253, PJA1, SLC15A2,
ICAM4, STYXL1, DCTN3, SERPINB2, VAMP4, CRYM, PRKCB, PHYHIP, LGALS2, CYB5R1, PTTG3P, PSTPIP2, FXYD6, DES, MED27, ALX1, ATP12A, PDE1B, FAM32A, KAT5, CCRL2, MYL4, ERLIN2, EVI2A, LGALS8,
PTGS2, ZNF467, FTL, RAB27A, SLC52A1, CD68, GPR183, ATRAID, IFT46, SMPX, PPP3CB, MRPL11, ABI3BP, OTUB1, CXCL3, LDAF1, CCL20, MNX1, VAV1, EYA1, PLCD1, MYL5, NENF, MUC6, RYK,
POFUT1, FUT2, HBZ, MLX, ACTC1, LZTFL1, NCF4, YIPF2, PLCB2, BCL2A1, RHAG, TSR2, THAP3, VIPR2, BIN2, NME8, AFF3, ERLIN1, RRAS, CASQ2, ANO10, RPL34, EDF1, PLAUR, IL24,
PCOLCE, RNASEH2B, UGCG, LTB, KYAT1, P2RX1, HBBP1, HPGDS, PADI4, SIGLEC5, PPP6R3, FIRRM, ARPC5L, BPI, SOD2, PFDN5, SIGLEC6, MYOD1, RTF2, MAP3K7, HIVEP3, FBXO40, FGF7, CFAP70, MS4A3,
USP39, GNG11, LILRA4, CLCN1, NCF1C, IL3RA, SELENOW, APH1B, POLR2G, NBAS, GBX1, SCNM1, FAM117A, GPN1, SIX2, BCKDHA, SNRNP25, CA11, FTH1, BEND5, KIT, LTF, PTN, DDHD2, CD83,
NLRP3, PPA2, COXFA4L2, IGSF6, TCTN2, RASGRP2, GALNT12, SLC26A4, EPHA4, ENDOD1, TRAK2, MACROD1, CALML3, MILR1, CARS2, CXCL5, INTS12, GHRHR, GNPDA1, RNF125, RTN3, ICAM3, ABHD5, DIABLO, PRUNE1,
SURF1, GYPB, ASB6, ATP4B, POLB, LSM1, CBFA2T3, RPP30, SNRPD2, SZRD1, CRELD1, FBXL2, ODAD2, ADH1C, KEL, APBB1IP, RFXAP, SLC22A17, SNX3, RPL7A, CTNNBIP1, CAPN1, PRKAG2, ENOX2, H2AC14,
PARL, BARX1, PENK, ZNF576, TAC3, KRT34, MINDY1, UROD, EFHC2, H2AC18

Gene set: BRD-K54099984
